Gene list: SSR-69071
Species: Homo sapiens
Database: Enrichr library LINCS L1000 Chem Pert Consensus Sigs
Set type: genes differentially expressed after treatment with a drug or compound
Resource: https://maayanlab.cloud/sigcom-lincs/#/Download

Up-regulated or higher (247):
ABCC3, ABCG2, ABHD4, AGO2, AKR1B1, AKR1B10, AKR1C1, AKR1C2, ALDH3A1, AMMECR1, ANKRD10, ANXA10, APOD, AQP3, ARC, ARIH1, ASNS, ATP2B1, BAG3, BIK, BIN1, C1QB, C3, CACYBP, CD14,
CD163, CD37, CD52, CD58, CD9, CDCP1, CDK6, CDKN1A, CEBPB, CHAC1, CHI3L1, CHMP4A, CHORDC1, CHST11, CHST15, CNIH3, COG7, CSRP1, CSTA, CTSB, CTSL, CXCL12, CXCL8, CYB5R2, CYP4F11,
DDIT3, DENND1B, DIO2, DKK1, DNAJB1, DSG3, DUSP5, DUSP6, ECM1, EIF2S3, EIF5, EIF5A, EML3, FADS3, FCER1G, FGF13, FHL2, FOSL1, FXYD5, G6PD, GABRP, GADD45A, GAREM1, GCLC, GCLM,
GDF15, GLA, GLRX2, GLRX3, GPRC5A, GSR, GSTP1, GULP1, HBEGF, HERPUD1, HLA-DQA1, HMGA1, HMOX1, HPCAL1, HSPA1A, HSPA4L, HSPA5, HSPA6, HSPA8, HSPH1, HTATIP2, IER3, IER5, IFI30, IFRD1,
IGFBP6, IGLL1, IL13RA2, IMP4, ISG20, ITPR3, KIF1A, KLK6, KRT14, KRT15, KRT17, KRT19, KRT5, KRT6A, KRT7, LAD1, LAMB3, LAMC2, LAMP1, LCN2, LHFPL2, LIMCH1, LPAR1, LTBP2, LTBR,
LTF, LXN, LYZ, MALL, MAP4K4, MCL1, ME1, MET, MIA, MLLT11, MMP7, MOCOS, MT1F, MT1G, MT1H, MT1HL1, MT1M, MT1X, MT2A, MUC5B, MYBPC1, NAMPT, NDRG4, NETO2, NKX3-1,
NQO1, NT5E, NTRK2, ODC1, P2RX5, PAMR1, PDLIM4, PERP, PGD, PHLDA1, PHLDA2, PHLDA3, PI3, PIR, PITX1, PLAUR, PLBD1, PLEK2, POLR2I, POPDC3, PPL, PPP1R15A, PRNP, PRR7, PSAP,
PSMD2, PTP4A1, PTPRE, RAC2, RAD23B, RAP1GAP2, RAP2B, RGS4, RHOD, RND3, S100A11, S100A8, S100A9, S100P, SCG5, SCPEP1, SCUBE2, SERPINB1, SERPINB5, SFN, SHC1, SLC20A1, SLC2A1, SLC38A6, SLC3A2,
SLC43A3, SLC48A1, SLC75A1, SLC7A11, SLC7A5, SLPI, SMAD3, SMAGP, SMOX, SPRR3, SPRY2, SQSTM1, STC2, STEAP3, STK24, STX1A, TACC2, TACSTD2, TBL1XR1, TBX3, TCL1A, TCN1, TGFA, TGFBI, TGM2,
THBD, TKT, TP63, TPBG, TPD52L1, TRAF3IP2, TRIM16, TRIM29, TSPO, TSPYL5, TUBA4A, TXNL1, TXNRD1, UBE2M, UCHL1, UGDH, UPP1, VEGFA, VPREB3, WTAP, YBX3, YWHAH

Down-regulated or lower (247):
ABAT, ACAT2, ACSL4, ACTA2, ADA, ADD3, AFP, AGT, AHSG, AK4, ALB, ALDH6A1, ALDOB, AMBP, ANKRD6, ANOS1, ANXA6, APOA1, APOA2, APOB, APOC3, APOH, APOM, ARHGAP29, ARHGDIB,
ARL6IP5, ASCL1, ASRGL1, ATP10B, ATXN1, AUH, BCHE, BNIP3L, BTBD3, C5, C7, CADM1, CALD1, CANT1, CBX1, CCL20, CCNB2, CCNG1, CD200, CD99, CDC25C, CDH11, CEACAM5, CENPE, CFHR2,
CILP, CKB, CNN3, COL18A1, COL3A1, COL4A3, COL5A2, CP, CPA3, CPD, CPE, CPS1, CTSO, CTSV, CXCL10, CYP3A5, DACH1, DAPK1, DCXR, DDHD2, DDX3Y, DEFB1, DGLUCY, DHCR24, DMAC2L,
DMD, DPYSL3, DYNLT1, EBP, EIF1AY, ENPP4, ERBB4, F2R, F5, FABP1, FBN1, FERMT2, FGA, FGB, FGFR3, FGG, FHL1, FILIP1L, FKBP14, FNBP1, FNBP1L, FOXN3, FSTL1, FUBP1, GALNT11,
GAS1, GATM, GBP1, GBP2, GCH1, GLO1, GNAS, GOLM1, GPC3, GPC4, GPX3, GSTA1, GSTM3, HERC5, HLTF, HMG20B, HMGN3, HMMR, HNMT, HOXA10, HP, HSDL2, ID4, IFI44, IFI44L,
IFI6, IFIT1, IFITM2, IGFBP1, IGFBP2, IGFBP3, IGFBP5, IKZF1, IQGAP2, ITGA4, ITIH3, KDM5D, KIF20A, KIF2C, KLF9, KLHL9, LAMB1, LANCL1, LAPTM4B, LGR4, LIMA1, LIPA, LOX, LRRC17, LRRN3,
LSS, MAGEA3, MAN2A1, MARCKS, MARCKSL1, MAT2B, MEIS1, MN1, MOAP1, MSMO1, MST1, MX2, MXRA5, NDUFB6, NEBL, NID1, NPR3, NYNRIN, OAS1, PAH, PARP16, PAX6, PBX1, PBX3, PCK1,
PCP4, PDE1A, PDHB, PDZK1, PEG10, PLAC8, PLAGL1, PLPP1, PLS3, POGLUT2, PPP2R5C, PRKACB, PRSS23, PTGIS, PTTG1IP, PVALB, RBM3, RBP1, RECK, RGS1, RHOBTB3, ROBO1, RPS4Y1, RPS6KA5, RSRP1,
RSU1, SAMSN1, SCD, SCGB2A2, SDC2, SEC23A, SELENOP, SERPINE2, SHLD2, SLC26A2, SLC38A10, SLC4A4, SMARCA1, SORL1, SPAG16, SPARC, SPINK2, SPON1, SPTSSA, SQLE, ST6GAL1, ST6GALNAC5, STON1, TBC1D16, TBC1D9B,
TF, TFF3, THY1, TKTL1, TMEM123, TNC, TNFSF4, TRAPPC3, TSC22D3, TSPAN12, TTR, TUBA1A, TUBB2B, TYRP1, UBR7, UPK1B, VCAN, WT1, ZBTB5, ZNF217, ZNF277, ZNF652
